# BRD-A68739437_-666_HA1E_6.0_h_10.0_um

Organism: Homo sapiens
Source: Harmonizome dataset LINCS L1000 CMAP Signatures of Differentially Expressed Genes for Small Molecules
Set type: small molecule perturbation
Association: gene-small molecule associations by differential expression of gene following small molecule perturbation
Measurement: gene expression by L1000 assay

Increased expression (28):
MFAP5 NDRG2 SERPINE2 1060P11.3 NEAT1 SIK1 CSRP1 INSIG1 MSMO1 FASN PER2 FABP5 HLA-DQA1 PER3 DDX17 SCRG1 C4BPA PHACTR2 PTN GRAMD2B SCD HMGCS1 RGS1 GPX3 MARCHF6
CLTC GSTA4 MELK

Decreased expression (57):
- ADGRE5 (adhesion G protein-coupled receptor E5)
- ALDH1A3 (aldehyde dehydrogenase 1 family member A3)
- ANXA3 (annexin A3)
- BCL2A1 (BCL2 related protein A1)
- C5AR1 (complement C5a receptor 1)
- CASP1 (caspase 1)
- CCND1 (cyclin D1)
- CCR7 (C-C motif chemokine receptor 7)
- CD9 (CD9 molecule)
- CHL1 (cell adhesion molecule L1 like)
- CHST15 (carbohydrate sulfotransferase 15)
- CRIP1 (cysteine rich protein 1)
- CRK (CRK proto-oncogene, adaptor protein)
- CXCL1 (C-X-C motif chemokine ligand 1)
- CXCL5 (C-X-C motif chemokine ligand 5)
- DKK1 (dickkopf Wnt signaling pathway inhibitor 1)
- ERAP2 (endoplasmic reticulum aminopeptidase 2)
- FAS (Fas cell surface death receptor)
- FOSL1 (FOS like 1, AP-1 transcription factor subunit)
- FPGS (folylpolyglutamate synthase)
- FPR1 (formyl peptide receptor 1)
- GCA (grancalcin)
- HEBP1 (heme binding protein 1)
- KRT5 (keratin 5)
- LPAR1 (lysophosphatidic acid receptor 1)
- LYZ (lysozyme)
- MAP2K3 (mitogen-activated protein kinase kinase 3)
- MDK (midkine)
- MMP9 (matrix metallopeptidase 9)
- MNDA (myeloid cell nuclear differentiation antigen)
- MSX1 (msh homeobox 1)
- MX1 (MX dynamin like GTPase 1)
- NFIB (nuclear factor I B)
- OLFM4 (olfactomedin 4)
- PHLDA1 (pleckstrin homology like domain family A member 1)
- PIN1 (peptidylprolyl cis/trans isomerase, NIMA-interacting 1)
- PLEKHB1 (pleckstrin homology domain containing B1)
- PLIN3 (perilipin 3)
- PLK2 (polo like kinase 2)
- POSTN (periostin)
- PPBP (pro-platelet basic protein)
- PRR7 (proline rich 7, synaptic)
- RARRES1 (retinoic acid receptor responder 1)
- RBP1 (retinol binding protein 1)
- RCAN1 (regulator of calcineurin 1)
- S100A12 (S100 calcium binding protein A12)
- S100A8 (S100 calcium binding protein A8)
- SLC25A13 (solute carrier family 25 member 13)
- SLC25A37 (solute carrier family 25 member 37)
- SLC35F2 (solute carrier family 35 member F2)
- SNX10 (sorting nexin 10)
- TFPI2 (tissue factor pathway inhibitor 2)
- THBS1 (thrombospondin 1)
- TLR1 (toll like receptor 1)
- TLR4 (toll like receptor 4)
- TNFAIP6 (TNF alpha induced protein 6)
- VCAN (versican)
